BRD-K19540840_saracatinib_HCC515_24_h_0.37_um
Homo sapiens, Harmonizome dataset LINCS L1000 CMAP Signatures of Differentially Expressed Genes for Small Molecules

Set type: small molecule perturbation
Association: gene-small molecule associations by differential expression of gene following small molecule perturbation
Measurement: gene expression by L1000 assay

Increased expression (59):
- CFB (complement factor B)
- ANXA4 (annexin A4)
- CHRDL1 (chordin like 1)
- NEAT1 (nuclear paraspeckle assembly transcript 1)
- TFPI (tissue factor pathway inhibitor)
- CYB5A (cytochrome b5 type A)
- VTCN1 (V-set domain containing T cell activation inhibitor 1)
- EMP2 (epithelial membrane protein 2)
- IRF9 (interferon regulatory factor 9)
- CTSA (cathepsin A)
- HOXC6 (homeobox C6)
- XBP1 (X-box binding protein 1)
- RARRES1 (retinoic acid receptor responder 1)
- CFD (complement factor D)
- PLD3 (phospholipase D family member 3)
- CEACAM5 (CEA cell adhesion molecule 5)
- CXCL14 (C-X-C motif chemokine ligand 14)
- TM4SF4 (transmembrane 4 L six family member 4)
- TSPAN4 (tetraspanin 4)
- SCNN1A (sodium channel epithelial 1 subunit alpha)
- C3 (complement C3)
- SOD2 (superoxide dismutase 2)
- H2AC6 (H2A clustered histone 6)
- SMPDL3A (sphingomyelin phosphodiesterase acid like 3A)
- YBX3 (Y-box binding protein 3)
- SERPINF1 (serpin family F member 1)
- CBR3 (carbonyl reductase 3)
- RPS4Y1 (ribosomal protein S4 Y-linked 1)
- CLU (clusterin)
- BCL2L13 (BCL2 like 13)
- EIF1AY (eukaryotic translation initiation factor 1A Y-linked)
- IFI27 (interferon alpha inducible protein 27)
- BEX3 (brain expressed X-linked 3)
- TMT1A (thiol methyltransferase 1A)
- PPL (periplakin)
- TTC39A (tetratricopeptide repeat domain 39A)
- PDZK1IP1 (PDZK1 interacting protein 1)
- CNOT4 (CCR4-NOT transcription complex subunit 4)
- HMGCS1 (3-hydroxy-3-methylglutaryl-CoA synthase 1)
- VWA5A (von Willebrand factor A domain containing 5A)
- SYNE2 (spectrin repeat containing nuclear envelope protein 2)
- ZNF91 (zinc finger protein 91)
- TMEM255A (transmembrane protein 255A)
- CARMIL1 (capping protein regulator and myosin 1 linker 1)
- AKAP12 (A-kinase anchoring protein 12)
- GRN (granulin precursor)
- CAPN1 (calpain 1)
- CD36 (CD36 molecule (CD36 blood group))
- TM7SF2 (transmembrane 7 superfamily member 2)
- C1S (complement C1s)
- ARL6IP5 (ARF like GTPase 6 interacting protein 5)
- MUC1 (mucin 1, cell surface associated)
- GPNMB (glycoprotein nmb)
- NUPR1 (nuclear protein 1, transcriptional regulator)
- QPCT (glutaminyl-peptide cyclotransferase)
- NFATC3 (nuclear factor of activated T cells 3)
- SEL1L3 (SEL1L family member 3)
- SLC6A14 (solute carrier family 6 member 14)
- SYBU (syntabulin)

Decreased expression (58):
DUSP6, ID3, SYNJ2, FGFR3, PODXL, RGCC, ETS2, ACKR3, ANO1, PHLDA2, SYNM, AREG, ARL4C, GATA2, MECOM, ID1, SPRY4, PSPH, EREG, MMP12, PFKFB3, EVI2A, DUSP2, RUBCNL, PLA2G2A,
SMAD7, SLC16A3, TGFBI, GOLT1B, SPRY2, IER5, TCF4, PCK1, CCND1, DUSP7, ATF3, PLAT, FOSL1, IGFBP3, COL3A1, CCNF, GPER1, HBEGF, HHEX, ID2, LAMC2, 1060P11.3, FXYD5, COL5A1, ITGA4,
LOXL2, SIK1, EPHB2, PLEK2, CA2, JUN, HES1, ADH5
